Organism: Homo sapiens
Source: Harmonizome dataset Tahoe Therapeutics Tahoe 100M Perturbation Atlas
Set type: drug perturbation
Association: gene-drug perturbation associations by differential expression of gene following drug perturbation
Measurement: gene expression by RNA-seq

Increased expression (100):
EEF2, GFPT1, MDM2, GOLGA4, NPM1, HSP90B1, HSPA5, GARS1, HSP90AB1, DSCAM, TAF1D, FTH1, TXNRD1, RPL13A, SLC7A11, HSPA9, ARIH1, HNRNPA1, EIF1, EREG, TTC3, RNF145, ZFAND3, TNFRSF10B, EEF1A1,
SQSTM1, RPS6, EPS8, SEC31A, BRD2, GDF15, ATXN1, OGA, BTBD9, DDIT4, USP3, RAB3GAP1, RPS12, WAC, RPL3, ANKRD11, AKAP9, CANX, IARS1, EIF4A2, CCPG1, KMT2E, NDRG1, MYO6, P4HB,
COPA, JMY, PPP1R15A, RPS2, RBPJ, TAF15, XPOT, MON2, RFX3, ASNS, HDLBP, RSRC2, TAX1BP1, UBA6, AREG, P4HA1, SRP54, SUCO, FXR1, CTNNA1, RPL21, PCCA, ERO1A, TMF1, PNISR,
KMT2C, PABPC1, MARS1, CARS1, KDM3A, TNIP1, TRA2A, UGT1A6, NAP1L1, NKTR, MED13L, SEC24D, SPAG9, TMEM41B, CALU, ATF4, RNMT, LOC112694756, MINDY2, LUC7L3, SEC24A, RBCK1, COPB1, MORF4L2, PTEN

Decreased expression (100):
- THSD4 (thrombospondin type 1 domain containing 4)
- CD55 (CD55 molecule (Cromer blood group))
- PDE4D (phosphodiesterase 4D)
- LGR5 (leucine rich repeat containing G protein-coupled receptor 5)
- MYO1E (myosin IE)
- ITGA2 (integrin subunit alpha 2)
- GPRC5A (G protein-coupled receptor class C group 5 member A)
- PTPRR (protein tyrosine phosphatase receptor type R)
- STAT1 (signal transducer and activator of transcription 1)
- IMMP2L (inner mitochondrial membrane peptidase subunit 2)
- PARP14 (poly(ADP-ribose) polymerase family member 14)
- MX1 (MX dynamin like GTPase 1)
- SERPINB5 (serpin family B member 5)
- P3H2 (prolyl 3-hydroxylase 2)
- IFI6 (interferon alpha inducible protein 6)
- TPT1 (tumor protein, translationally-controlled 1)
- IL1RAPL1 (interleukin 1 receptor accessory protein like 1)
- FRMD5 (FERM domain containing 5)
- F3 (coagulation factor III, tissue factor)
- RIGI (RNA sensor RIG-I)
- MSI2 (musashi RNA binding protein 2)
- CEACAM5 (CEA cell adhesion molecule 5)
- SP100 (SP100 nuclear body protein)
- SLC12A2 (solute carrier family 12 member 2)
- PPP3CA (protein phosphatase 3 catalytic subunit alpha)
- TSPAN8 (tetraspanin 8)
- EIF2AK2 (eukaryotic translation initiation factor 2 alpha kinase 2)
- RIMKLB (ribosomal modification protein rimK like family member B)
- SPON1 (spondin 1)
- PELI1 (pellino E3 ubiquitin protein ligase 1)
- HSP90AA1 (heat shock protein 90 alpha family class A member 1)
- FOXP1 (forkhead box P1)
- AOPEP (aminopeptidase O (putative))
- TBC1D8 (TBC1 domain family member 8)
- DDX60L (DExD/H-box 60 like)
- VCL (vinculin)
- PRSS3 (serine protease 3)
- FERMT1 (FERM domain containing kindlin 1)
- RNF213 (ring finger protein 213)
- AKAP13 (A-kinase anchoring protein 13)
- PTPRK (protein tyrosine phosphatase receptor type K)
- MUC13 (mucin 13, cell surface associated)
- SPINK13 (serine peptidase inhibitor Kazal type 13)
- PALLD (palladin, cytoskeletal associated protein)
- CLIC5 (CLIC family member 5)
- GMDS (GDP-mannose 4,6-dehydratase)
- ABHD17C (abhydrolase domain containing 17C, depalmitoylase)
- RABGAP1L (RAB GTPase activating protein 1 like)
- PERP (p53 apoptosis effector related to PMP22)
- IFI27 (interferon alpha inducible protein 27)
- LAMA4 (laminin subunit alpha 4)
- PLSCR1 (phospholipid scramblase 1)
- LMO7 (LIM domain 7)
- NPSR1 (neuropeptide S receptor 1)
- XAF1 (XIAP associated factor 1)
- DSG3 (desmoglein 3)
- FHIT (fragile histidine triad diadenosine triphosphatase)
- MX2 (MX dynamin like GTPase 2)
- OAS3 (2'-5'-oligoadenylate synthetase 3)
- ACTN4 (actinin alpha 4)
- ANXA11 (annexin A11)
- ITPRID2 (ITPR interacting domain containing 2)
- PKP2 (plakophilin 2)
- EPSTI1 (epithelial stromal interaction 1)
- UBE2H (ubiquitin conjugating enzyme E2 H)
- PITPNC1 (phosphatidylinositol transfer protein cytoplasmic 1)
- ZFP36L2 (ZFP36 like 2 zinc finger CCCH-type)
- ATP10B (ATPase phospholipid transporting 10B (putative))
- DOCK5 (dedicator of cytokinesis 5)
- PTPRG (protein tyrosine phosphatase receptor type G)
- COBL (cordon-bleu WH2 repeat protein)
- SERINC5 (serine incorporator 5)
- SLC6A20 (solute carrier family 6 member 20)
- DIAPH1 (diaphanous related formin 1)
- SERPINB1 (serpin family B member 1)
- DIAPH2 (diaphanous related formin 2)
- POTEF (POTE ankyrin domain family member F)
- PSD3 (pleckstrin and Sec7 domain containing 3)
- HERC6 (HECT and RLD domain containing E3 ubiquitin protein ligase family member 6)
- RAD51B (RAD51 paralog B)
- SLC2A13 (solute carrier family 2 member 13)
- DSG2 (desmoglein 2)
- KCNK1 (potassium two pore domain channel subfamily K member 1)
- LRRFIP1 (LRR binding FLII interacting protein 1)
- CUX1 (cut like homeobox 1)
- SVIL (supervillin)
- MCU (mitochondrial calcium uniporter)
- CCSER1 (coiled-coil serine rich protein 1)
- MAML2 (mastermind like transcriptional coactivator 2)
- FAF1 (Fas associated factor 1)
- KLF3 (KLF transcription factor 3)
- CEACAM6 (CEA cell adhesion molecule 6)
- TNFAIP8 (TNF alpha induced protein 8)
- B4GALNT3 (beta-1,4-N-acetyl-galactosaminyltransferase 3)
- MTAP (methylthioadenosine phosphorylase)
- UBE2E2 (ubiquitin conjugating enzyme E2 E2)
- SMYD3 (SET and MYND domain containing 3)
- DCBLD2 (discoidin, CUB and LCCL domain containing 2)
- NT5C2 (5'-nucleotidase, cytosolic II)
- TPM1 (tropomyosin 1)

Gene list: Niclosamide (olamine)_LoVo
Niclosamide (olamine) perturbation in LoVo cell line (Tahoe Therapeutics)
